Organism: Homo sapiens
Source: Harmonizome dataset CMAP Signatures of Differentially Expressed Genes for Small Molecules
Set type: small molecule perturbation
Association: gene-small molecule associations by differential expression of gene following small molecule perturbation
Measurement: gene expression by microarray

Increased expression (99):
MID1, NFATC3, CADM1, LAMA2, RBM4, WSB1, OGA, MYBPC3, DPF3, DNAJB9, RABGAP1, MYO1B, HERPUD1, E2F5, TNFRSF11B, ABCA2, PTGS2, HCRTR1, TMEFF1, CXCL2, ITFG2, PTPRN2, KRT7, DDIT4, GTF2H2B,
PRSS12, DCTN2, PIK3IP1, RPS14, GPR15, KIF1C, KIR2DL1, PLEKHM1, FGFR1, KLF6, ATG10, FGF20, ICOSLG, PNMA8A, AICDA, PPIL2, ZZEF1, CD177, ZNF236, PKP4, ITPR3, THBD, ACVR1B, PDGFA, IL6ST,
PTPRF, CBL, ZNF573, IL6, HGD, PHOX2B, TRA2A, RNGTT, RHOBTB3, SERPINB2, BUB1, HEG1, DDIT3, EPM2A, ACAN, ATP8A1, CLCA1, NGLY1, GARNL3, NEU3, HNF1B, INPP4A, HSP90B1, MRAS, CNTFR,
TNFAIP3, STRN, ST8SIA3, NMT2, NEAT1, MYCL, DKK3, PVT1, ELOA2, ANKRD12, QTGAL, VPS50, MST1L, SLC2A1, ADAM23, ITGB1, HERC4, FCF1, ELF3, CCL21, KIF25-AS1, BEND5, CHST5, TRIO

Decreased expression (99):
PLEKHM2 WDR13 ELOVL4 SCAMP5 IPO8 MICAL1 SLC18A2 EXO5 CHMP6 NIPAL2 SNAPC2 TIMP4 SLC9A5 ZNF816 CNR2 PLD3 PAK6 FBXL7 FGF3 AP1B1 NFKBIL1 POLM NDUFAF5 BTF3P11 FRMPD1
NOTCH4 CPNE7 USP5 PALMD MNMIP1 RSPH14 MYL5 ALKBH4 ITGAL MX1 OBSCN GPR85 RNPEPL1 ALAS1 GPX4 PITPNM1 DLL3 EEF2KMT TMCC2 CCT6B NME5 NECAB3 TAB1 ALDH4A1 MXD3
OR7E47P CDKL3 SLAMF7 CAPN15 FGF23 ZNF506 SSBP3 HPR ZNF747 DDX31 FKBP5 CLUHP3 CRLF1 MUC3B RNF125 LRRC61 EYA4 MN1 SSTR4 TBC1D17 PRB3 KCNN4 CLN6 TGFBI SULT1B1
TH IFT54 CBX4 SLC7A9 GCHFR HTR1D PDE8B METTL25B CNGB3 ARHGEF1 FGL1 AXIN1 ISYNA1 MRM1 DEAF1 GCNT2 ZMAT5 KIRREL1 STK16 PAIP2B HSF2BP DDX54 MOCS3 ZNF574

Set: trihexyphenidyl-4015
